# BRD-K62970326_-666_HT29_6.0_h_10.0_um

Organism: Homo sapiens
Source: Harmonizome dataset LINCS L1000 CMAP Signatures of Differentially Expressed Genes for Small Molecules
Set type: small molecule perturbation
Association: gene-small molecule associations by differential expression of gene following small molecule perturbation
Measurement: gene expression by L1000 assay

Increased expression (47):
- CAPN2 (calpain 2)
- ADORA2B (adenosine A2b receptor)
- SPRR3 (small proline rich protein 3)
- BMAL2 (basic helix-loop-helix ARNT like 2)
- CXCL14 (C-X-C motif chemokine ligand 14)
- ANXA3 (annexin A3)
- TGFA (transforming growth factor alpha)
- PHLDA2 (pleckstrin homology like domain family A member 2)
- SLC7A1 (solute carrier family 7 member 1)
- ATF3 (activating transcription factor 3)
- F2RL1 (F2R like trypsin receptor 1)
- 1060P11.3
- XBP1 (X-box binding protein 1)
- ACOT9 (acyl-CoA thioesterase 9)
- SPRR2B (small proline rich protein 2B)
- GPRC5A (G protein-coupled receptor class C group 5 member A)
- TJP1 (tight junction protein 1)
- GSDME (gasdermin E)
- FOXO3 (forkhead box O3)
- SFN (stratifin)
- KRT6B (keratin 6B)
- DDIT4 (DNA damage inducible transcript 4)
- LDLR (low density lipoprotein receptor)
- CD58 (CD58 molecule)
- CDKN1A (cyclin dependent kinase inhibitor 1A)
- DUSP14 (dual specificity phosphatase 14)
- JUN (Jun proto-oncogene, AP-1 transcription factor subunit)
- EPHA2 (EPH receptor A2)
- TACSTD2 (tumor associated calcium signal transducer 2)
- CD9 (CD9 molecule)
- SPRR1A (small proline rich protein 1A)
- KCNK1 (potassium two pore domain channel subfamily K member 1)
- CAPG (capping actin protein, gelsolin like)
- HOPX (HOP homeobox)
- HMGCS1 (3-hydroxy-3-methylglutaryl-CoA synthase 1)
- ASNS (asparagine synthetase (glutamine-hydrolyzing))
- F3 (coagulation factor III, tissue factor)
- PALLD (palladin, cytoskeletal associated protein)
- SPRR1B (small proline rich protein 1B)
- NIBAN1 (niban apoptosis regulator 1)
- EGFR (epidermal growth factor receptor)
- KRT17 (keratin 17)
- FOSL1 (FOS like 1, AP-1 transcription factor subunit)
- MT1E (metallothionein 1E)
- PI3 (peptidase inhibitor 3)
- FHL2 (four and a half LIM domains 2)
- SDC4 (syndecan 4)

Decreased expression (10):
- NR2F6 (nuclear receptor subfamily 2 group F member 6)
- PODXL (podocalyxin like)
- PTGS2 (prostaglandin-endoperoxide synthase 2)
- ENPP2 (ectonucleotide pyrophosphatase/phosphodiesterase 2)
- COL3A1 (collagen type III alpha 1 chain)
- SERPINA5 (serpin family A member 5)
- HOXA5 (homeobox A5)
- RGS2 (regulator of G protein signaling 2)
- CP (ceruloplasmin)
- TCIM (transcriptional and immune response regulator)
